# GSE77108 0 V 7 SAHA HUMAN

Organism: Homo sapiens
Source: Enrichr library RummaGEO DrugPerturbations 2025
Set type: genes differentially expressed after treatment with a drug or compound
Resource: https://rummageo.com/

Up-regulated or higher (1347):
AAMDC, ABAT, ABCB1, ABCC1, ABCG1, ABHD10, ABHD2, ABLIM2, ABLIM3, ACAD10, ACAD9, ACBD4, ACO1, ACP6, ACSS2, ACTN1, ACTR5, ACVR1B, ADA, ADAM19, ADARB1, ADAT1, ADD2, ADGRB2, ADGRL1,
ADRB1, ADRB2, AFAP1, AFAP1L2, AGAP1, AGFG2, AGO1, AGPAT4, AGTPBP1, AHCYL2, AHNAK2, AIFM1, AJUBA, AK2, AKAP1, AKAP13, AKR1B1, ALAD, ALDH18A1, ALDH1A3, ALDH1B1, ALDH4A1, ALDH6A1, ALPK1, AMOT,
AMOTL1, ANGEL1, ANGPTL4, ANK3, ANKRD1, ANKRD33B, ANKRD35, ANKRD6, ANKRD63, ANKS1A, ANKS6, ANO10, ANTXR1, ANXA2, APBA1, APBB2, APEH, APEX1, APEX2, APLP1, APP, AQP7B, AREG, AREL1, ARHGAP10,
ARHGAP22, ARHGAP24, ARHGAP26, ARHGAP35, ARHGEF10, ARHGEF28, ARHGEF7, ARHGEF9, ARL4C, ARMC9, ARMCX5, ARMH4, ARPIN-AP3S2, ARRB1, ARSJ, ART4, ASAP1, ASAP2, ASAP3, ASB13, ASH2L, ASMTL, ASPHD2, ASPNAT, ASXL1,
ATOH8, ATP1A4, ATP23, ATP2A3, ATP2B4, ATP6V0A1, ATP6V1G2, ATP7B, ATP8B1, ATP8B2, ATP9B, ATRN, ATRNL1, ATXN10, AUH, AXL, AZIN2, B4GALT1, B4GAT1, BABAM2, BACE1, BAIAP2L1, BBS2, BBS9, BCAR3,
BCAS3, BCAS4, BCKDHB, BCL2L1, BCR, BDNF, BEX2, BICC1, BICD2, BLCAP, BLTP2, BMAL1, BMP2, BMP4, BMP6, BORCS5, BORCS8, BPHL, BRD3OS, BRD7, BRI3BP, BTN2A2, BZW2, C12orf75, C14orf119,
C1D, C1orf115, C1orf21, C1orf226, C1QTNF1, C20orf96, C2CD3, C6orf89, CA12, CABLES1, CADM3, CADPS2, CALCOCO1, CALM3, CAMK2D, CAMK2G, CAMK2N1, CAPN2, CAPZB, CARMIL1, CASK, CASP2, CASP9, CASTOR2, CAV2,
CAVIN1, CAVIN2, CBX7, CBY1, CC2D2A, CCBE1, CCDC40, CCDC57, CCDC61, CCDC69, CCDC85A, CCDC85C, CCDC88C, CCDC9B, CCN2, CCN5, CCNY, CD200, CD274, CD9, CD99L2, CDC14A, CDC42EP3, CDCA7L, CDH11,
CDH2, CDK2, CDK20, CDON, CDYL, CEACAM19, CELSR2, CELSR3, CEND1, CEP192, CFAP263, CFAP298, CFH, CGN, CGNL1, CHCHD3, CHORDC1, CHRM4, CIBAR1, CLCN4, CLDN1, CLEC16A, CLMN, CLSTN3, CLTCL1,
CMIP, CMTR1, CNKSR3, CNN3, CNNM2, CNPY4, CNTN3, COA3, COL4A1, COL4A5, COL4A6, COL5A2, COL8A1, COPG2, CORIN, CORO1A, CORO1C, CORO2A, CPA4, CPOX, CREB3L2, CRIM1, CRTAC1, CRYL1, CS,
CSPG5, CSRP1, CSTF2T, CTBP2, CTDSPL, CTIF, CTNND1, CTPS1, CYB5D1, CYB5D2, CYFIP1, CYFIP2, CYP2R1, CYREN, CYTH3, DAB2, DAPK1, DAW1, DBNL, DCAF11, DCAF6, DCAF8, DCBLD1, DCBLD2, DCDC1,
DCTN1, DDB1, DDHD1, DDX24, DDX42, DENND1A, DENND1C, DENND2C, DENND2D, DENND3, DENND4A, DEPDC5, DEPP1, DFFA, DGKA, DGLUCY, DHCR24, DHH, DHRS1, DHRS13, DHTKD1, DHX57, DIAPH1, DIP2C, DIRAS1,
DIS3L2, DKK1, DKK2, DKK3, DLC1, DMD, DNAAF9, DNAJB5, DNAJC1, DNAJC15, DNASE1L1, DNER, DOCK1, DOCK11, DOCK5, DOCK9, DOLK, DOP1A, DOP1B, DPAGT1, DPF1, DPF3, DPYD, DPYSL2, DPYSL3,
DRC10, DTNB, DTX4, DUS2, DUSP22, DYM, DYNC2I1, DZIP1, EARS2, ECD, ECI2, EDA, EDEM2, EDN1, EEF1A2, EEF2K, EEFSEC, EFCAB14, EFHC1, EFL1, EFNA3, EFNB3, EGFR, EGLN1, EHD4,
EID3, EIF2AK4, EIF3C, EIF4G3, ELFN2, ELOVL6, ELP4, EML1, EML4, EML6, ENAM, ENDOD1, EPAS1, EPB41, EPB41L1, EPB41L2, EPHB4, EPN2, ERAP2, ERC1, ERCC6, ERG, ERG28, ERGIC1, ERICH1,
ERLIN2, ETFB, ETV6, EVA1C, EXOC2, EXOC4, EXOC6B, EXOSC7, EXT1, EXT2, EXTL2, EXTL3, EZR, F2R, FAF1, FAHD1, FAM107A, FAM117B, FAM120B, FAM120C, FAM131A, FAM167A, FAM168A, FAM171A1, FAM234B,
FAM43A, FAN1, FANCE, FANK1, FARP2, FARS2, FAT4, FAXDC2, FBH1, FBLN2, FBN1, FBN2, FBXL16, FBXL2, FBXO36, FBXO41, FBXO42, FBXO9, FBXW8, FCHO1, FDFT1, FGF11, FGGY, FIG4, FILIP1L,
FKBP7, FLNB, FLVCR2, FMNL2, FMNL3, FN1, FN3KRP, FNBP1, FNDC10, FOCAD, FOSL2, FOXN3, FOXO1, FPR3, FRAS1, FRMD4A, FRRS1, FSTL1, FTO, FUCA1, FUT8, FYCO1, FYN, FZD4, GAB3,
GALNT10, GALNT11, GALNT15, GALNT17, GALNT18, GALNT2, GALNT6, GATD3, GBA2, GDE1, GDF11, GDF6, GDF7, GEMIN5, GFOD1, GFOD2, GGACT, GGCX, GIMAP1, GIMAP4, GIPR, GIT2, GJA5, GKAP1, GLCE,
GLG1, GLI1, GLI3, GLIPR1, GLIPR2, GLRX5, GLT8D1, GM2A, GMDS, GMPR, GNA14, GNAI1, GNB5, GNL3L, GOLM2, GOT2, GPC4, GPHN, GPR176, GPRC5A, GPRC5B, GRAMD2B, GRAMD4, GRB10, GRB14,
GREM2, GRK3, GSDMB, GSTM3, GSTM4, H1-0, H6PD, HADH, HDAC3, HDAC4, HEBP1, HECTD4, HEG1, HEMK1, HERC1, HERC2, HEY2, HGSNAT, HHIP, HIBADH, HID1, HILPDA, HIVEP1, HIVEP3, HLA-DMA,
HLCS, HOMEZ, HOOK2, HPCAL4, HRH2, HS3ST1, HS6ST2, HTR1D, HYKK, ID1, IFI30, IFT122, IFT140, IFT172, IFT43, IFT88, IGF1R, IGF2BP2, IGF2R, IGFBP3, IGSF3, IGSF9, IKBKB, IMPA2, INAFM2,
INPP4A, INPP5K, INSR, INSYN2B, INTS3, INTS9, INVS, IPO9, IQCJ-SCHIP1, IQCK, IRAK1BP1, IRF2BP2, IRF2BPL, ISCA2, ITFG1, ITGA11, ITGA3, ITGB4, ITM2A, ITPK1, ITPR1, ITSN1, IWS1, JAG1, JAK1,
JARID2, JPT1, KALRN, KANK1, KANK2, KAZN, KCNAB2, KCNMB4, KCNN3, KCNS3, KCTD12, KCTD16, KDM1A, KDM1B, KDM4C, KDR, KIAA0319L, KIAA0753, KIAA1549L, KIAA1671, KIF13B, KIF20B, KIF5C, KIRREL1, KLC1,
KLF7, KLF9, KLHDC9, KLHL13, KLHL22, KLHL36, KNDC1, KNOP1, KREMEN1, KRT80, KSR1, LAMA4, LAMB1, LAMB3, LAMC1, LAPTM5, LAS1L, LDB2, LDLR, LDLRAD3, LGR4, LHFPL1, LHFPL2, LHFPL6, LIMA1,
LIMCH1, LIPG, LMAN2L, LMBR1, LMCD1, LMLN, LMO7, LMOD1, LPCAT3, LRBA, LRCH3, LRIG3, LRP11, LRRC1, LRRC20, LRRC23, LRRC28, LRRC32, LRRFIP1, LTA4H, LTBP1, LURAP1, LURAP1L, LUZP1, LYSMD2,
LYSMD4, MAGED4, MAGEF1, MAGEH1, MAGEL2, MAGI3, MAML2, MAML3, MAMLD1, MAMSTR, MANBA, MAOA, MAP2K5, MAP3K5, MAP3K9, MAP4, MAP7D3, MAPK8IP1, MAPKAP1, MAPKAPK3, MAPRE2, MAPRE3, MAPT, MARCHF3, MARCHF4,
MARCKS, MAST4, MAT2A, MAVS, MB21D2, MBTPS1, MCC, MCCC1, MCF2L, MCTP1, MDN1, MECOM, MEIS1, MEIS2, MEST, MGARP, MGAT5, MICA, MICAL2, MIDEAS, MITF, MKNK1, MLLT3, MLXIP, MMAB,
MMP15, MMS19, MN1, MPC2, MPRIP, MPV17, MPZL1, MRPL16, MRPL17, MRPS25, MRPS27, MRTFB, MSANTD3-TMEFF1, MSN, MTARC2, MTCL1, MTFR1L, MTHFD1, MTOR, MTSS1, MTX2, MVK, MXRA7, MYADM, MYC,
MYCBP2, MYH10, MYH9, MYL12B, MYO10, MYO18A, MYO1D, MYO1E, MYOD1, MYOZ2, MYRIP, NAA40, NALCN, NALF1, NANOS1, NAV1, NAV2, NBEA, NBPF26, NBPF3, NBPF8, NCAM1, NCAPD2, NCKIPSD, NDN,
NDRG2, NDRG3, NDRG4, NDST1, NDUFC2, NEDD4L, NEDD9, NEFH, NEO1, NES, NFE2L3, NFIB, NFS1, NID2, NIF3L1, NIPSNAP1, NLK, NMT2, NOA1, NOMO1, NOP9, NOS1AP, NOTCH2, NOTCH3, NOVA2,
NPC2, NPPB, NPR1, NPTN, NR2F1, NR3C2, NRG1, NRG2, NRM, NRP2, NRXN3, NSG1, NSMCE1, NSMCE4A, NTN4, NTPCR, NUAK1, NUDCD3, NUDT4B, NUDT6, NUDT7, NUMB, NXN, NXPH3, NYAP1,
NYNRIN, OAZ2, OCA2, OGDH, ORMDL3, OSBPL6, OSBPL9, OTUB2, OTUD7A, OXA1L, P3H2, PABPC4, PACS1, PACSIN2, PADI2, PAIP2B, PALM2AKAP2, PALM3, PALMD, PAPPA, PAPSS1, PAPSS2, PAQR8, PARD3, PARD3B,
PARG, PARN, PARP1, PATJ, PBX1, PBX2, PBXIP1, PCCA, PCDH10, PCDH12, PCDH7, PCSK7, PCYOX1L, PDCD11, PDE2A, PDE4DIP, PDE6D, PDGFB, PDGFC, PDGFD, PDGFRL, PDHA1, PDLIM1, PDZD7, PEAK1,
PEX11B, PEX5, PFDN1, PFDN6, PFKM, PGM1, PGM2, PGPEP1, PHC1, PHF21A, PHKA2, PHLDA1, PHLDB2, PHLPP1, PI4KA, PIGS, PIK3R3, PIR, PITPNA, PITPNM3, PITRM1, PKHD1L1, PKP2, PKP4, PLA2G12A,
PLAT, PLAU, PLCG2, PLEK2, PLEKHA5, PLEKHA7, PLEKHH2, PLGRKT, PLK2, PLPP1, PLSCR1, PLXNA4, PM20D1, PNMA2, PNPO, PODXL, PODXL2, POFUT1, POGLUT2, POLR1A, POLR1E, POU4F1, PPARA, PPFIA1, PPFIBP2,
PPM1G, PPM1H, PPM1J, PPP1R16B, PPP1R21, PPP3CA, PPP4R4, PRELP, PREX1, PRG2, PRICKLE1, PRKCA, PRKCE, PRKCH, PRKCSH, PRKD1, PRKDC, PRKX, PRMT5, PRMT6, PRORP, PRPS2, PRR15, PRR16, PRSS23,
PSD3, PSEN2, PSG4, PSME1, PTCD3, PTGER4, PTGFR, PTK2, PTK2B, PTPN1, PTPN14, PTPN3, PTPRA, PTPRB, PTPRH, PTPRJ, PTPRK, PTRH1, PTTG1IP, PTX3, PUDP, PWP2, PXMP2, PYGL, QDPR,
QTMAN, R3HDM1, RAB11FIP1, RAB26, RAB37, RAB3B, RAB3D, RAB40B, RAB5B, RAB6B, RALGAPA2, RALGPS1, RANBP10, RARB, RARG, RASAL2, RBBP7, RBFOX2, RBMS2, RECK, RETSAT, REXO2, RFTN1, RFX2, RGPD1,
RGS10, RGS4, RHD, RHOA, RHOB, RHPN2, RIC1, RILPL2, RIMS3, RIN2, RNASE6, RNASET2, RNF121, RNF144B, RNF213, RNF26, RNF41, RNFT2, ROBO3, ROPN1L, RORA, RPS6KA1, RPS6KA2, RRAGA, RRAS2,
RRP8, RRS1, RSU1, RTL10, RUVBL1, RYK, S1PR1, S1PR3, SALL2, SAMD4A, SAMHD1, SATB2, SBF2, SBK1, SCAMP5, SCAPER, SCD, SCD5, SCFD2, SCN8A, SDC1, SDC2, SDC3, SDF2, SDHA,
SEC14L1, SEC14L2, SEL1L3, SEMA3C, SEMA4F, SEMA5A, SEPTIN4, SEPTIN6, SERPINA1, SF3B3, SFRP1, SGK1, SH3BP4, SH3BP5, SH3KBP1, SH3RF3, SHC3, SHISA3, SHMT1, SHROOM2, SHROOM3, SHROOM4, SIAH3, SIK3, SIN3A,
SIPA1L1, SIRT3, SIX1, SLC16A12, SLC16A2, SLC1A1, SLC22A23, SLC23A1, SLC25A12, SLC25A20, SLC25A29, SLC25A37, SLC25A42, SLC35A4, SLC35B2, SLC37A4, SLC39A11, SLC39A7, SLC40A1, SLC48A1, SLC4A8, SLC6A4, SLC7A14, SLC9A7, SLIT2,
SLIT3, SLPI, SLTM, SMAD3, SMAD6, SMAP2, SMARCC2, SMG6, SMUG1, SMURF2, SMYD3, SNAI2, SNAPIN, SNCA, SND1, SNPH, SNTA1, SNX1, SNX17, SNX19, SNX29, SORBS1, SORBS2, SORL1, SORT1,
SOX4, SOX7, SPAAR, SPARC, SPATA6, SPCS1, SPECC1L, SPIDR, SPINT1, SPOCK1, SPPL2A, SPRY2, SPTAN1, SPTBN1, SQLE, SQOR, SRGAP1, SRGAP2, SRGAP2B, SRPX2, SRSF8, SRSF9, SSBP2, SSBP3, SSTR1,
ST3GAL1, ST3GAL5, ST6GAL1, ST6GALNAC6, STARD13, STAT2, STAU1, STEAP3, STIM1, STN1, STOM, STX18, STYXL1, SUFU, SULF1, SUMF1, SUMF2, SUN1, SUOX, SUSD2, SV2A, SVIL, SYBU, SYNE2, SYNE3,
SYNGAP1, SYNGR1, SYNJ2, SYNPO, SYT12, SYT5, SYTL4, TAC4, TAF15, TANC1, TANC2, TARS2, TBC1D1, TBC1D16, TBC1D2B, TBC1D3I, TBC1D8, TBC1D9, TBCK, TBL1X, TCAF2, TCF19, TCF7L2, TCIM, TCN2,
TCTN2, TCTN3, TDP1, TDRKH, TEAD1, TECPR2, TENT5B, TEX2, TEX261, TFDP2, TFPI2, TGFA, TGFB2, TGFBI, TGFBR2, TGIF2, TGM2, TGOLN2, THBD, THBS1, THBS2, THRA, THSD1, THSD4, TIAM2,
TIMM9, TIMMDC1, TIMP2, TIPE1, TIPE3, TJP2, TK2, TLN2, TLX1, TM2D2, TMCO6, TMEM106C, TMEM107, TMEM120B, TMEM131L, TMEM14C, TMEM164, TMEM177, TMEM205, TMEM231, TMEM248, TMEM25, TMEM35A, TMEM37, TMEM38A,
TMEM42, TMEM86A, TMEM8B, TMT1A, TMTC1, TMTC4, TNFAIP3, TNFRSF11A, TNFRSF1A, TNFRSF21, TNIK, TNNT1, TNS1, TNS3, TOM1L1, TOM1L2, TOMM40L, TOX, TP53BP1, TPCN1, TPD52L1, TPM1, TPST1, TRAK1, TRAM2,
TRAPPC4, TRAPPC9, TRIB2, TRIM14, TRIM69, TRIO, TRMT61B, TRNP1, TSEN2, TSPAN14, TSPAN33, TSPAN5, TSPAN7, TSPAN9, TSPYL4, TTC23, TTC28, TTF2, TTI1, TTLL10, TTLL11, TTPAL, TUB, TUFT1, TULP4,
TUT4, TXNIP, TXNRD3, UBASH3B, UBE2E2, UBE2F, UBE2G2, UBE2L6, UBE4B, UBL4A, UBQLN4, UCK2, UNC13B, URB1, URB2, UROS, USB1, USP40, USP54, UXS1, VASH1, VCAN, VCL, VIPAS39, VIPR1,
VLDLR, VOPP1, VPS13B, VPS13D, VPS26B, VPS8, VWA5A, WDFY2, WDR19, WDR27, WDR59, WDR7, WDR70, WDR91, WDTC1, WIPI1, WNK4, WNT2B, WWTR1, XPO5, XRCC1, YEATS2, YLPM1, YPEL1, ZBTB16,
ZBTB4, ZBTB47, ZCCHC24, ZDHHC14, ZDHHC3, ZDHHC9, ZFP36L1, ZFPM2, ZFYVE28, ZHX3, ZMYND8, ZNF185, ZNF248, ZNF395, ZNF462, ZNF512, ZNF536, ZNF609, ZNF691, ZNF70, ZNRF1, ZSCAN2

Down-regulated or lower (1171):
AAR2, AARS1, ABCA6, ABCC2, ABCC5, ABHD4, ABL2, ACRBP, ACSS1, ACTRT3, ACVR1, ADAMTS1, ADAMTS12, ADAMTS18, ADAMTS19, ADGRF4, ADI1, ADM2, ADNP2, ADPRM, AEN, AFG2B, AFMID, AHSA1, AIFM2,
AKAP8, AKIRIN2, AKR1C1, AKR1C2, AKT1S1, ALAS1, ALDH1A2, ALDH2, ALG14, ALOXE3, ALPK3, ALYREF, AMMECR1L, ANGPT2, ANK1, ANKLE1, ANKRA2, ANKRD10, ANKRD65, ANO1, ANXA3, AP5Z1, APOB, APOC1, APOD,
APOL1, APOL2, APOL6, ARC, ARHGAP25, ARHGAP27, ARHGAP31, ARL8A, ARMC5, ARMCX1, ARPC5L, ARRDC3, ARRDC4, ASB5, ASGR1, ASNS, ASTL, ATF3, ATF4, ATF5, ATF7IP2, ATG13, ATG14, ATP2A2, ATP6V0A4,
ATP6V0B, ATP6V1B2, ATP6V1C1, ATP6V1E1, ATP6V1G1, ATP6V1H, BAG3, BCL10, BCL11B, BCL2L13, BCL6B, BDKRB2, BECN1, BEND3, BHLHE40, BIRC5, BLOC1S2, BNIP1, BNIP5, BORCS7, BRD2, BRD8, BRD9, BRF2, BRPF3,
BTG1, BTG2, BTG3, BTN1A1, BTN2A1, C1orf174, C1orf54, C1QTNF9B, C1S, C2CD4B, C3orf38, C3orf52, C5AR1, C5orf47, C6orf89, CABYR, CACYBP, CARD6, CARS1, CASP4, CASP5, CBFB, CBLL1, CBR3, CBX8,
CCDC117, CCDC127, CCDC174, CCDC59, CCDC63, CCDC80, CCM2, CCNG2, CCNK, CCNL1, CCNT1, CCT4, CCT5, CCZ1B, CD109, CD200R1, CD300C, CD300LB, CD34, CDC25A, CDC45, CDC6, CDCA5, CDK11B, CDK2AP1,
CDK5R1, CDKN2AIP, CDPF1, CEBPB, CELF3, CENPH, CENPN, CENPQ, CENPU, CERS2, CES1, CFAP57, CGAS, CHAC1, CHD3, CHIC2, CHKA, CHMP1B, CHORDC1, CHST15, CHST3, CHTF8, CIART, CILP, CIMAP1D,
CIMIP2A, CIPC, CIRSR, CISD2, CKS1B, CKS2, CLCF1, CLDN14, CLEC1A, CLEC1B, CLIC2, CLSPN, CMYA5, CNRIP1, COL1A2, COL26A1, COL2A1, COL9A1, COLEC11, COLEC12, COPZ1, COQ10B, COX19, CPEB2, CPLX4,
CPM, CPSF6, CPSF7, CRABP2, CRACDL, CRAMP1, CREBBP, CREBRF, CREM, CRTC3, CRY1, CRY2, CRYAB, CRYBG1, CSRNP2, CSTF2, CTHRC1, CTSK, CTSL, CUL1, CWC22, CWC25, CXCL10, CXCL3, CXCL6,
CXCL8, CYTH2, CYTL1, CYYR1, DAPP1, DAZAP2, DAZL, DCAF12, DCP1A, DDIT3, DDN, DDX39A, DDX39B, DDX3Y, DDX43, DERL1, DGKG, DHRS2, DHRS4L2, DHX34, DHX38, DIPK2A, DLGAP1, DLL4, DMTN,
DNAJA1, DNAJA4, DNAJB1, DNAJB11, DNAJB6, DNAJC3, DNAJC7, DNMT3L, DNTTIP2, DOCK10, DOK2, DPP3, DPYS, DRAXIN, DRC5, DSCAM, DUOXA1, DUS3L, DUSP15, DUSP16, DUSP2, DUSP3, DUSP4, DVL2, DYNLL1,
DYRK1A, DYSF, E2F6, EAF1, EFNB2, EIF1, EIF1AD, EIF1AY, EIF2B5, EIF4A1, EIF4A3, EIF4E2, EIF4G2, EIF5, ELAPOR1, EMID1, EMILIN1, ENDOU, ENTPD7, EPC1, EPC2, EPDR1, EPHA4, EPHA8, ERICH3,
ERMAP, ERN1, ERVW-1, ETS2, ETV5, EWSR1, F2RL2, F8A2, F8A3, FA2H, FAF2, FAIM2, FAM149A, FAM168B, FAM177B, FAM222A, FAM53C, FASN, FAT2, FATE1, FBXL13, FBXO10, FBXO33, FBXW10B, FCGR2C,
FCGR3B, FEN1, FERMT3, FICD, FKBP4, FLCN, FMC1-LUC7L2, FNBP4, FNDC7, FOLR3, FOSL1, FOXE3, FOXM1, FOXRED2, FREM3, FREY1, FRS2, FSCN3, FUBP3, FUCA2, FUS, FUT1, FZD5, FZD7, GABPB1,
GABPB2, GABRR2, GADD45G, GARIN1B, GARIN4, GARS1, GASK1B, GBE1, GCC1, GCGR, GCLM, GCNA, GCNT2, GDF15, GDF3, GDF9, GH1, GJA8, GLUL, GMEB1, GMNN, GNAL, GNE, GNG11, GNPDA1,
GNRH2, GOLGA2, GORAB, GOSR1, GPATCH3, GPC6, GPCPD1, GPIHBP1, GPR157, GPR15LG, GPRASP2, GRAPL, GREB1, GRIK5, GRPEL1, GSTM1, GTF2H1, GTF3C3, GTF3C6, GUCA1B, GZF1, H2AZ1, H2BC21, H2BC4, H3-3B,
H4C15, HAPLN1, HAUS2, HAUS8, HCLS1, HECA, HECW2, HERPUD1, HEXIM1, HEY1, HIKESHI, HINFP, HLA-DRB1, HMGB2, HMGN2, HMOX1, HMX3, HNRNPAB, HNRNPF, HNRNPH1, HNRNPM, HOXA10, HOXA5, HOXA7, HPN,
HSD3B7, HSP90AA1, HSP90AB1, HSPA14, HSPA1A, HSPA1B, HSPA1L, HSPA2, HSPA4, HSPA4L, HSPA5, HSPA6, HSPA8, HSPA9, HSPB8, HSPBAP1, HSPD1, HSPE1, HSPH1, HTATIP2, HTR3C, HTRA3, HYOU1, HYPK, ID2,
IER5, IFI16, IFNA5, IFRD1, IGHMBP2, IL17F, IL18RAP, IL27, IL34, IL4I1, IL6R, IL7R, INO80C, INO80D, INPP1, IP6K1, IP6K2, IRAK2, IRF1, IRF7, IRS2, ITGA10, ITPKB, JADE2, JMJD6,
KANSL2, KAT5, KAT8, KCMF1, KCNJ14, KCNK1, KCNN4, KCTD10, KCTD15, KCTD5, KCTD7, KDM2A, KDM3A, KDM5D, KDSR, KEAP1, KITLG, KLF11, KLF5, KLHL15, KLHL21, KLHL6, KLK6, KMT5A, KMT5B,
KRT10, L3MBTL1, LAD1, LAMC2, LANCL2, LCK, LCP2, LEAP2, LEFTY1, LENG1, LETM2, LGALS8, LGR5, LITAF, LOC102724428, LONRF3, LPIN2, LRIF1, LRIT3, LRRC37B, LRRC4, LRRC41, LRRC59, LRTM3, LTA,
LTAP1, LTO1, LUC7L, LY6K, LYSMD1, LYVE1, MAB21L2, MACO1, MAD2L1BP, MAFF, MAFG, MAGED2, MAMDC2, MANF, MAP1LC3B, MAP2K3, MAP3K19, MAPK1IP1L, MAPRE2, MCCD1, MCM4, MDK, MDM2, MED10, MED17,
MED18, MED19, MEPCE, MEX3C, MGAM, MGAM2, MGP, MGST1, MIMS1, MIURF, MLIP, MLKL, MLLT11, MMP1, MMP10, MMP12, MOGAT2, MORF4L2, MOV10L1, MPDU1, MPL, MPP4, MRC1, MRPL18, MRPL44,
MRPL49, MRPL58, MRPL9, MRPS6, MSL1, MSL3, MSL3B, MSTN, MTHFD1L, MTHFD2, MTO1, MTRF1, MUL1, MUSK, MXD1, MYBL2, MYCL, MYCT1, MYD88, MYO15B, MYO1B, MYT1, NAT8, NAV3, NBPF11,
NBPF12, NCKAP1L, NCOA5, NCS1, NDEL1, NDUFAF1, NECAB2, NEFM, NEIL2, NFKB1, NFKBID, NFKBIZ, NGDN, NGFR, NHEJ1, NIBAN1, NKAPL, NKPD1, NKX2-5, NLRP2B, NLRP4, NMI, NMNAT1, NNAT, NOMO3,
NOP56, NOTCH4, NPC1L1, NPIPA2, NPTX2, NR1D1, NR4A1, NR4A2, NRBP1, NRDE2, NRROS, NSMAF, NSUN5, NUDC, NUDT15, NUP58, NUPR1, NXF1, NXT2, ORC6, OSBP, OSER1, OSGIN1, OSGIN2, OTUD1,
OTUD3, OTUD7B, PANX1, PAPPA2, PARP11, PARP12, PARP15, PAX9, PCARE, PCBP2, PCF11, PCNA, PCSK5, PDCL3, PDHX, PDIA3, PDRG1, PER1, PER2, PER3, PES1, PFKFB3, PGBD2, PHACTR1, PHF11,
PHGDH, PHYH, PINLYP, PIP4K2C, PIP4P1, PIP5K1A, PITHD1, PITRM1, PIWIL2, PKNOX1, PLA2G12B, PLA2G4C, PLA2G4E, PLAUR, PLCB2, PLD6, PLEK, PLEKHB2, PLIN1, PLIN2, PLPBP, PLPP5, PLRG1, PLXNC1, PMAIP1,
PMCH, PMEPA1, PMF1-BGLAP, PNLDC1, POLDIP3, POLE3, POLE4, POLH, POLR2A, POLR2C, POLR2H, POLR3D, POM121C, POU6F1, PPID, PPIE, PPIF, PPM1D, PPP1R15A, PPP2CA, PPP4R3A, PPY, PRC1, PRDM11, PRDM2,
PRDM4, PRDM6, PRDX5, PRNP, PRPF38A, PRSS55, PSAT1, PSEN1, PSMA1, PSMA7, PSMB2, PSMC1, PSMC2, PSMC4, PSMC5, PSMD11, PSMD12, PSMD14, PSMD6, PSMD7, PTAFR, PTCHD4, PTGS1, PTGS2, PTK6,
PTP4A1, PTPN2, PTPN6, PTPN9, RAB40AL, RAB7A, RABEP2, RABGEF1, RAD54L2, RAMP2, RASD1, RASGEF1B, RASGRP3, RBBP6, RBM14-RBM4, RBM15, RBM18, RBM22, RBM23, RBM33, RBM39, RBM43, RBM48, RBM4B, RBSN,
RCAN1, RCBTB2, RCC1L, RCC2, RELN, RETREG2, REXO2, RFPL2, RFPL3, RGMB, RGPD6, RGS2, RHEB, RHEBL1, RHOU, RIOK2, RIPK1, RIPPLY1, RMC1, RNASE7, RNF103, RNF185, RNF19B, RNF6, RPF1,
RPL9, RPN1, RPRD1B, RPS4Y1, RRAD, RRAGC, RRM2, RSPO2, RSRC2, RSRP1, RTCA, RTL5, RUFY1, RYBP, RYR1, S100A14, SACK1H, SAFB, SAP30BP, SARS1, SART3, SBDS, SCAF4, SDCBP2, SEC23B,
SEC24D, SELENOK, SELENOS, SELPLG, SENP1, SEPHS1, SEPHS2, SERP1, SERPINB8, SERPINC1, SERPINF2, SERPINH1, SERTAD1, SESN2, SETD7, SETMAR, SFPQ, SFXN5, SHCBP1, SHISAL1, SIAH2, SIPA1L2, SIRT1, SLBP, SLC10A6,
SLC12A8, SLC16A14, SLC16A6, SLC16A9, SLC22A1, SLC22A25, SLC25A17, SLC25A18, SLC25A21, SLC25A25, SLC25A33, SLC25A37, SLC26A3, SLC2A3, SLC30A1, SLC35B1, SLC35G2, SLC36A1, SLC37A1, SLC38A5, SLC38A7, SLC39A14, SLC3A2, SLC43A2, SLC44A2,
SLC61A1, SLC6A12, SLC6A13, SLC7A1, SLC7A5, SLC7A8, SLC8A2, SLCO2B1, SLTM, SLU7, SMAD1, SMCR8, SMG8, SMIM7, SMOC2, SMPDL3A, SMURF1, SNIP1, SNRNP27, SNX3, SNX9, SOCS1, SOCS6, SOHLH1, SOST,
SPAG7, SPATA2, SPATA22, SPATA31H1, SPATS2L, SPEF2, SPHK1, SPI1, SPINDOC, SPRING1, SPSB1, SPTY2D1, SQSTM1, SRC, SRGAP2, SRP19, SRP68, SRSF4, SRSF6, SRSF7, SRXN1, SSX4, STAP2, STC2, STIP1,
STX3, SUCNR1, SUPT6H, SUPV3L1, SURF4, SUSD5, SYNM, TACC2, TACC3, TACR1, TACSTD2, TADA2B, TAF7, TAF7L, TAGAP, TARS1, TBP, TBPL1, TBX2, TCHH, TCP1, TDRD9, TENT5C, TERF2, TERF2IP,
TESPA1, TEX26, TFIP11, TFRC, TG, THAP1, TIMELESS, TIRAP, TLCD2, TLCD3A, TLK2, TLR1, TLR3, TLX2, TM4SF18, TM6SF1, TMED7-TICAM2, TMEM170A, TMEM200B, TMEM209, TMEM217, TMEM31, TMEM39A, TMEM41A, TMEM95,
TMEM98, TMPRSS4, TMPRSS9, TNFRSF10A, TNFRSF10D, TNFRSF12A, TNFSF9, TNIP3, TNRC6C, TOB1, TOB2, TOP3A, TOR1A, TOX4, TP53, TP53I3, TP53INP2, TPD52L2, TPRX1, TRA2A, TRA2B, TREML2, TREML4, TRIB1, TRIB3,
TRIM16, TRIM22, TRIM26, TRIM38, TRIP13, TRMO, TRMT10A, TRNAU1AP, TRPM5, TRPV2, TSC1, TSC22D1, TSC22D3, TSGA10IP, TSKU, TSPAN11, TSPYL2, TSSK3, TTC38, TTC4, TUBA1B, TUBA1C, TXNL1, TYMS, TYSND1,
TYW3, UAP1L1, UBALD2, UBAP1L, UBB, UBC, UBE2C, UBE2Q1, UBE2QL1, UBE2Z, UBTF, UBXN8, UCMA, ULBP1, ULBP2, UNC79, UNKL, UQCC1, USHBP1, USP11, USP18, USP22, USP38, USP9Y, UTP11,
UTS2R, UTY, UVSSA, VAMP8, VDAC1, VIL1, VMA12, VPREB3, VPS18, VPS33A, VPS35L, VPS37B, VWA3A, WAC, WASHC2A, WASHC2C, WDR38, WDR55, WDR73, WDR81, WFIKKN2, WHAMM, WNT9A, WSB2, WTAP,
XBP1, XG, XIAP, XPO1, YARS1, YKT6, YRDC, YTHDC1, YTHDF2, YWHAG, ZACN, ZBED1, ZBED8L, ZBTB2, ZBTB39, ZBTB40, ZBTB43, ZC3HAV1, ZCCHC14, ZCCHC3, ZDHHC11B, ZDHHC4, ZFAND2A, ZFP82, ZFPM1,
ZFTA, ZFY, ZFYVE1, ZFYVE26, ZFYVE27, ZIC1, ZIC4, ZKSCAN2, ZNF101, ZNF140, ZNF200, ZNF211, ZNF222, ZNF274, ZNF275, ZNF28, ZNF317, ZNF329, ZNF333, ZNF350, ZNF367, ZNF383, ZNF384, ZNF385B, ZNF398,
ZNF410, ZNF419, ZNF430, ZNF431, ZNF433, ZNF44, ZNF461, ZNF473, ZNF483, ZNF486, ZNF532, ZNF585B, ZNF596, ZNF614, ZNF618, ZNF621, ZNF622, ZNF626, ZNF627, ZNF669, ZNF689, ZNF695, ZNF697, ZNF701, ZNF728,
ZNF736, ZNF738, ZNF740, ZNF746, ZNF75A, ZNF761, ZNF773, ZNF778, ZNF79, ZNF800, ZNF829, ZNF844, ZNF846, ZNF85, ZNF888, ZNF92, ZPR1, ZSCAN20, ZSCAN29, ZSCAN4, ZSWIM3

Study: GSE77108
